Organism: Homo sapiens
Source: Harmonizome dataset NIBR DRUG-seq U2OS MoA Box Gene Expression Profiles
Set type: drug perturbation
Association: gene-drug perturbation associations by differential expression of gene following drug perturbation
Measurement: gene expression by RNA-seq

Increased expression (1):
PPDPF

Gene set: AD-07-US30_0.1uM
Dose=0.1uM, Emodin, Casein Kinase II (CK2) Inhibitors targeting CSNK2A1, CSNK2A2, CSNK2B (Novartis, 3220)
Link: https://pubchem.ncbi.nlm.nih.gov/compound/3220
